Organism: Homo sapiens
Source: Enrichr library LINCS L1000 Chem Pert Consensus Sigs
Set type: genes differentially expressed after treatment with a drug or compound
Resource: https://maayanlab.cloud/sigcom-lincs/#/Download

Up-regulated or higher (246):
A1CF, ABCA2, ACKR3, ACOX2, ADGRG2, ADH1B, ADIRF, ADM, AEBP1, AGR2, AHSG, AK4, AKR1C4, ALB, ALCAM, ALDH1B1, ALDOB, AMBP, AP1M2, AP3S1, APOA1, APOA2, APOB, APOC3, APOH,
ARTN, ASPN, ASS1, ATMIN, BEX1, BGN, BIK, BSG, BST2, C1R, C1S, C2CD5, CA12, CALB1, CAMK2N1, CAPZA2, CASP2, CCN1, CCN5, CCNB1, CCNG2, CD81, CDC20, CDH17, CEMIP,
CEPT1, CES1, CFD, CHMP4A, CILP, CLDN3, CLEC11A, CLIC4, CNIH1, COL10A1, COL11A1, COL6A2, COMP, CPB2, CPS1, CPT1A, CRIP1, CRISPLD2, CRK, CRP, CTNNB1, CTSK, CXADR, CXCL12, CYB5A,
CYP2C8, CYP4F2, DAAM1, DCN, DIO1, DSP, DUSP6, E2F2, ECM1, EFHD1, EIF2S3, EIF5A, ENPP1, EPB41L4B, EPCAM, EPS8L3, ESD, ESR1, ESRP1, F12, F5, FABP1, FAM162A, FAP, FBLN2,
FGA, FGB, FGG, FGL1, FST, GADD45B, GAS6, GC, GCH1, GMFB, GPRC5A, GPSM2, GPX2, GSE1, HEPH, HILPDA, HMGCS2, HNRNPL, HPD, HPX, HTRA1, ICA1, IFI6, IFITM1, IGFBP5,
INA, INHBA, IRS1, ISG15, ITIH1, ITIH2, ITPK1, KRT18, KRT19, KRT7, KRT8, L1TD1, LAD1, LBP, LGALS4, LIPG, LRRC15, LUM, MAN2B1, MAP7, MAT1A, MBP, MED13, MELK, MFAP5,
MISP, MMD, MMP11, MMP2, MST1, MX2, MXRA8, MYB, MYRF, NAT2, NBEAL2, NDUFB4, NFKBIB, NOX1, NPDC1, NPTN, NPY1R, NRIP1, NUTF2, OGDHL, OSR2, PALLD, PCK1, PCP4, PDGFRL,
PGAM1, PIM1, PKP2, PLA2G2A, PLAAT3, PLCB3, PLG, PLIN2, PLK2, PLS3, POLR2K, PPA1, PTGIS, RAB25, RAP1GAP2, RAP2A, RARRES2, REC8, REG1A, REG1B, REG3A, RHOD, RPS27L, S100A14, SCAF11,
SCD, SCG2, SELENOP, SERPINA3, SERPING1, SFRP4, SGPP1, SHTN1, SLC16A1, SLC1A1, SLC30A1, SLC38A2, SLC38A4, SLC39A14, SPEN, SPINK1, SPINK2, SPINT2, SRSF1, SSH1, STK26, SULF1, SULT1A1, SYPL1, TCL1A,
TDO2, TFF1, TFPI2, THBS1, THBS2, THOC7, TIMP3, TM4SF4, TPD52, TPD52L1, TSPAN8, TTC39A, TTR, TXNDC9, UGT2B15, VPS4B, VTN, WASHC4, WEE1, XPO7, ZKSCAN1

Down-regulated or lower (245):
PPOX, TTN, ADAM28, WFDC2, GNE, HS3ST1, COA1, IVNS1ABP, CSF2RB, IDO1, PRAME, NTRK2, NDUFS3, PDE4B, HCLS1, EFHC2, TNFSF10, RNF167, APBA2, LTF, MPZL2, ADD1, PRPF4, COL4A2, JUN,
ANGPT2, SAR1B, ADSL, NEU1, GPR65, SLC22A4, CHN1, AQP1, GRIA2, PROM1, PLXNA2, GAD1, PHKB, LGALS2, DRC9, NME7, MOSPD1, S100B, CITED2, P2RY14, CLEC2B, CCL5, NXN, RPS4Y1, CEACAM1,
ALOX5AP, MAOB, PLTP, CLDN10, TNFRSF21, EIF1AY, ADAM19, LDHB, TCIM, NELL2, EFHC1, KCNJ15, DEGS1, GABRP, LPAR6, GNG11, SYNM, SCGB1A1, EPHA4, BHLHE41, ANK2, ADGRF5, GPR183, KIT, ACAD8,
CLEC5A, DLK1, TGFA, CD74, FLNC, NES, SLC47A1, NR4A2, KDM5D, TUBB2A, HLA-DPB1, CRTAP, REPIN1, MSMB, FLRT3, TMEM231, FAM149A, OGFOD3, OGFRL1, DOCK9, SEMA6A, CDKN2A, CREB3L2, CELSR1, DIRAS2,
DMD, ABCG1, HLA-DPA1, ALOX5, LRRC23, USP13, TPPP3, DENND1B, GRAMD1C, BRD3OS, NMU, PIR, DDX3Y, GYPC, GALC, SORBS1, KRT5, STIMATE, MGLL, TMEM255A, NME5, GALNT11, HLA-DMA, ITM2A, RTN2,
S1PR1, EDN3, MMP7, TPSB2, BCHE, TMEM243, FHOD3, TCN1, SRGN, CAPN6, HS3ST3A1, KIF20A, PTPRN2, PDE4D, PTN, NDP, WWTR1, TBXA2R, ENC1, ADGRL4, AQP3, CD59, SIK1, ANXA1, A2M,
KCNJ2, KAZN, MDK, CDC23, ZEB1, DRC8, HAUS3, UCP2, FABP5, BTG2, MEIS2, RPS6KA2, CD69, SAMM50, IFT57, WNT5A, FCGBP, SGK1, RGS1, PLXNA1, HEY1, RAB27A, CX3CL1, BBOX1, TTC3,
CST7, MTMR1, TAPBP, MAF, HLA-DRB1, TMED3, ID1, LMO4, ARHGEF7, EFNB2, TLE4, CCNB2, CD36, AKR1B1, SERPINB6, VWF, MYO10, NIPSNAP2, GINS3, CLEC7A, CHI3L1, TACSTD2, FAM171A1, USP46, KLRB1,
HLA-DQA1, JAG1, RBM48, KRT6A, LRP2, RLN1, SAXO6, FBXL7, GTPBP8, TRPS1, CD48, EPHX1, MRPS2, CYTIP, TPSAB1, VIM, TNIK, SPINK5, RGCC, CHST2, NANS, HLA-DMB, PPP1R13B, SOAT1, CETN2,
PTPRE, LRRC47, CDS1, TLR3, PDZD2, CPB1, CSRP2, P3H2, DBF4, CYTL1, SRI, SLC4A4, SLC16A4, BPGM, NAV3, SPA17, CYP4B1, FBXL12, WNT5B, CPM

Gene list: SA-247636
